# LJP005 MCF10A 3H-CGP-60474-10

Organism: Homo sapiens
Source: Enrichr library LINCS L1000 Chem Pert
Set type: genes differentially expressed after treatment with a drug or compound
Resource: https://clue.io/

Up-regulated or higher (44):
- ALCAM (activated leukocyte cell adhesion molecule)
- BCAT1 (branched chain amino acid transaminase 1)
- BCHE (butyrylcholinesterase)
- BLNK (B cell linker)
- CD47 (CD47 molecule)
- CDH1 (cadherin 1)
- CLDN18 (claudin 18)
- CXADR (CXADR cell adhesion molecule)
- EID1 (EP300 interacting inhibitor of differentiation 1)
- EPHA3 (EPH receptor A3)
- FOXF1 (forkhead box F1)
- FYB1 (FYN binding protein 1)
- GNB5 (G protein subunit beta 5)
- HGF (hepatocyte growth factor)
- HLA-DQA1 (major histocompatibility complex, class II, DQ alpha 1)
- HPGD (15-hydroxyprostaglandin dehydrogenase)
- HSD17B4 (hydroxysteroid 17-beta dehydrogenase 4)
- IGFBP2 (insulin like growth factor binding protein 2)
- IGFBP3 (insulin like growth factor binding protein 3)
- ITM2A (integral membrane protein 2A)
- LAMC1 (laminin subunit gamma 1)
- MAGEA6 (MAGE family member A6)
- MAP1B (microtubule associated protein 1B)
- MATN2 (matrilin 2)
- MDFIC (MyoD family inhibitor domain containing)
- MXRA5 (matrix remodeling associated 5)
- NID2 (nidogen 2)
- NME4 (NME/NM23 nucleoside diphosphate kinase 4)
- NPR3 (natriuretic peptide receptor 3)
- NRCAM (neuronal cell adhesion molecule)
- NTS (neurotensin)
- NUPR1 (nuclear protein 1, transcriptional regulator)
- PAN2 (poly(A) specific ribonuclease subunit PAN2)
- PLCB4 (phospholipase C beta 4)
- PLS3 (plastin 3)
- RPS4Y1 (ribosomal protein S4 Y-linked 1)
- SERPINE2 (serpin family E member 2)
- SGCB (sarcoglycan beta)
- SORD (sorbitol dehydrogenase)
- SPG11 (SPG11 vesicle trafficking associated, spatacsin)
- SRPX (sushi repeat containing protein X-linked)
- TFPI (tissue factor pathway inhibitor)
- TPSAB1 (tryptase alpha/beta 1)
- TUBA1A (tubulin alpha 1a)

Down-regulated or lower (109):
PLK2, HSPA1A, SGK1, SLC5A3, FOXJ3, RRS1, IGFBP6, ZFP36L2, S100A8, HES1, PDE4B, ADO, DUSP2, CEBPB, NTRK2, BMP2, DDIT4, JAG1, SDC4, CAPN2, ZFP36L1, AQP3, KRT5, IER5, DUSP7,
SFRP1, CXCL14, CDC42EP4, IL32, CXCL8, PHLDA1, SERPINA1, IER2, ADM, IL1R2, CCN2, DUSP5, HSPA6, HSPH1, NRIP1, IER3, ZCCHC2, F3, SNAI2, FASTKD5, LDLR, TRIM29, PELI1, KRT23, EGR3,
CDKN1B, MAFF, GABRP, CYP1B1, MYC, ZFP36, BAG3, DUSP4, DUSP6, SEC22B, TIPARP, MCL1, KRT14, B4GALT5, TBP, CDC25A, NXT1, SUV39H1, TM4SF1, KRT6B, LCN2, CCNF, MAT2A, SLC30A1, RBM15,
NET1, BTG2, TFAP2C, RNF19B, DNAJA1, RIN2, FOSL1, SOX9, TXLNA, SERPINB2, NFIL3, KRT15, HOXA5, JUNB, CDCA4, NUP62, TNFAIP3, DNAJB1, XBP1, HSPA8, THBS1, PI3, CXCL1, CLDN7, CDKN1A,
TCF7L2, SCGB2A2, NFKBIA, TIMM9, PTPRO, WEE1, SLPI, ISG20L2, HOXA10
